# STON2

Organism: Homo sapiens
Source: Harmonizome dataset LINCS L1000 CMAP CRISPR Knockout Consensus Signatures
Set type: gene perturbation
Association: gene-gene associations by differential expression of gene A following perturbation of gene B
Measurement: gene expression by L1000 assay

stonin 2. This gene encodes a protein which is a membrane protein involved in regulating endocytotic complexes. The protein product is described as one of the clathrin-associated sorting proteins, adaptor molecules which ensure specific proteins are internalized. The encoded protein has also been shown to participate in synaptic vesicle recycling through interaction with synaptotagmin 1 required for neurotransmission. Multiple transcript variants encoding different isoforms have been found for this gene. [provided by RefSeq, Jan 2012] (NCBI Entrez Gene Database, 85439)

Increased expression (250):
GLOD4, TACSTD2, NXN, CASP10, MGLL, DUSP5, SLPI, SYNGR3, RBM47, PEG10, MAP7, DYNLL1, S100A8, TYMS, TFAP2C, EFNA1, AMDHD2, S100P, TENT5A, TM4SF1, AHCYL1, APOD, ANXA3, SLC38A1, CDA,
KLK5, LCN2, PERP, CTNND1, PXDN, MALL, LAPTM4B, SPRY1, KLK10, IER5, ASXL2, CARMIL1, CYP4B1, MRPS16, DHRS2, CA12, KRT14, FABP4, PLK2, SOX4, VAMP8, DENND1B, GNA11, CTSZ, HSPA4L,
ELL2, NEFH, NDNF, SIK1, PPL, ARHGEF12, TPD52, RHOBTB3, S100A9, BST2, TBC1D9, TRAM1, CPD, RHOF, ABCG2, NEAT1, PILRB, NBPF10, HOPX, CD34, PPP4R1, KRT15, CRK, LGALS13, MYO6,
RRAGC, FGFR3, SLC75A1, CHKA, HSPA1A, HOMER1, NCOA3, ETNK1, SPINK2, CCND2, S100A11, ZEB1, SMAD7, KRT23, CTSG, SSX1, CAV2, DPP4, CYTL1, TGFBR2, KIF13B, IFI27, ARHGAP12, MTUS1, KIF5B,
CANX, RC3H2, WSB1, KLK11, MYC, PLBD1, FAM193A, KMT5B, AMOTL2, MYL1, DNAJA3, ATF3, MAGEA1, TSPAN13, TARP, NFKBIA, HMOX1, MNAT1, PTER, CHST12, UGCG, VCL, CDS1, GALNT7, DEFB1,
TARS1, HSPA9, LAMP1, BRD4, TFPI, WWC1, AKAP8L, RBPMS, BHLHE41, FKBP11, TAOK3, PAGE1, GARS1, MED13, LYPD1, KLK8, ITGA6, ZNF586, CRABP2, SLC1A3, CTNS, CNOT6, DDAH1, FLRT3, KCNK1,
ALOX5AP, MTCL1, RBMS1, TRIO, YBX3, ANKRD17, ARHGEF7, HACD3, LCP1, GRAMD1C, ERG, IGF2R, INPP4B, ATP6V1G1, KRT7, PTPN13, KAZN, VPS28, MZB1, MYO5C, YAP1, ZDHHC11, EZR, S100A12, LIMA1,
INSR, GCNT3, ATP6V1C1, EHD2, SETD5, AKR1C2, LAMA2, CHPT1, ERBB3, SPTBN1, MAGEA4, MRFAP1L1, SETBP1, PTP4A1, GPATCH8, NFATC3, HACD1, ZZEF1, CRCT1, SIX1, KLK6, BCL3, CHST11, LAMC1, XIC,
TMEM135, MYOF, GEMIN4, KCNJ16, TLE2, PRPF8, DNAJC12, PDE4D, CAVIN1, NPC1, LAMA5, SPON1, CHRNA1, ADAM10, CSGALNACT1, PRG2, RYBP, SCUBE2, NFKBIE, LRPAP1, NFE2, LPIN2, ELK3, CD55, IGF2BP3,
CITED1, CGA, INAVA, MTRR, PRSS8, STK32B, HPGD, SMARCA5, ADCY9, RUNX3, TSPAN5, ELANE, SLC7A11, GAREM1, LAMB1, UBE3C, MID1, SDHA, SCARB2, HECA, PPP2R5E, TIMP3, ZSWIM8, CCDC68, PMAIP1

Decreased expression (250):
PTK2, SERPINA1, IGFBP5, ZDHHC6, RGS4, LEFTY1, CHEK2, PCP4, LYZ, THBS1, GAPDH, TFF3, GCA, PLAT, LCK, IKBKE, USP7, EIF2S3, GREM1, EIF5A, GSTO1, MMP9, CXCL12, TMEM158, IDO1,
PLN, SPARC, CXCL9, NUPR1, IGFBP2, EVI2A, BCL2A1, AQP9, VCAN, CASP2, TLR4, CXCL14, MAP2K5, NRGN, GPRASP1, DIAPH2, SERPINF1, PPIB, TFF1, ERAP2, TCF7, TUBA1A, NTS, CD52, PLOD2,
TREM1, ADI1, PRKACB, HNRNPL, STEAP1, PIK3IP1, PRUNE2, CLEC7A, CDH1, C3, MAB21L2, RARRES1, IARS2, MMP12, BCL11A, CNN1, CD3D, CCR5, DACT1, GNG4, MAL, CDH2, ATP8A1, THY1, EPS8,
TOMM20, PAH, LGR5, CCNB1, CLEC4A, BHMT, GBP2, FAM171A1, TMEM14B, NUTF2, ASPN, OLFM1, NOX1, CST3, GPX2, RGS5, SETMAR, DEK, PIMREG, COQ8A, TM7SF2, MYH11, CRABP1, GCH1, L1TD1,
CBR3, OLFM4, AP2S1, PLS3, THBS2, CDHR1, PRKCA, RNF167, NEK2, MMP1, LARS1, NETO2, ZNF652, BEX1, CD2, PID1, TGFBI, CHRNA3, TMEM47, TOB1, SUCLG2, APOA2, NDRG2, PRR11, METTL5,
BPHL, NPM3, CAPN6, CYFIP1, ACTL6A, RWDD1, ATP8B1, MICAL2, TIMM22, LY86, SERPINB9, PARM1, DCXR, MFAP5, CRIP2, SSR3, NOD2, GPI, BAMBI, IFI6, CCL19, SORD, ATP6AP2, NHS, ADAP1,
RNF5, UBE2NL, FXYD2, PRELP, ARHGEF40, PTPRO, VNN2, CEMIP, POLG2, ARMCX1, ATP6V0E2, SULF1, HSD17B7, HNMT, HMGB2, DCT, FHL1, AP2M1, RLIG1, DEFA6, ADAMDEC1, GMDS, NEDD4, CD83, PHTF2,
MAP2K6, PDIA3, RAPSN, AHSG, CD27, HMGN4, FABP1, ADM, SLC47A1, PLK1, VDAC3, PRAME, PMEL, TMSB15A, APOBEC3G, CEACAM5, COL10A1, RCBTB2, THOC7, CTNNB1, SH3BGRL, SELENOW, CEP15, PRPS1, LXN,
SLC35G2, UBE2D4, LANCL1, ZNF529, UBE2E3, PDZRN3, STX1A, COTL1, COCH, SV2A, ANO10, RSL24D1, RTN1, CALR, NEBL, ADRA2A, TMEM176A, BANK1, RAB6B, TRIM22, NRN1, SERP1, POSTN, SDHAF3, GFUS,
TSPOAP1, RUBCNL, SIRT5, SLC44A4, TRAF5, TMBIM4, WSB2, H1-0, EIF4E2, ADAT1, CD3E, GPX1, ZBED8, ANGEL2, FGL2, F3, NFAT5, MYBL1, TBC1D4, HCRT, PARL, FADS1, TCEAL2, MAFB, AP3M2

Link: https://ncbi.nlm.nih.gov/gene/85439
